CRCGN016_MCF10A.TP53.M_24H:E02
Homo sapiens, Harmonizome dataset Carcinogenome Chemical Perturbation Carcinogenicity Signatures

indole 33.82 um perturbation at 24 h in MCF10A.TP53.M (Carcinogenome)

Set type: small molecule perturbation
Association: gene-small molecule perturbation associations by differential expression of gene following small molecule perturbation
Measurement: gene expression by L1000 assay

Increased expression (7):
USP7, GNA15, KLHL21, ADO, TIPARP, TMEM186, EIF4EBP1

Decreased expression (9):
HACD3, ALDH7A1, DNAJC15, THAP11, MRPS2, CLTB, UBE2A, CORO1A, RGS2
